Osimertinib (mesylate)_NCI-H1573
Homo sapiens, Harmonizome dataset Tahoe Therapeutics Tahoe 100M Perturbation Atlas

Osimertinib (mesylate) perturbation in NCI-H1573 cell line (Tahoe Therapeutics)

Set type: drug perturbation
Association: gene-drug perturbation associations by differential expression of gene following drug perturbation
Measurement: gene expression by RNA-seq

Increased expression (100):
FTH1, NAMPT, SPAG9, FAM13A, FHIP1A, LAMB3, PTMA, RBPJ, HNRNPU, TOP1, ELL2, RPS3, ARRDC3, HSP90B1, RICTOR, H1-0, PPFIA1, RUNX1, USP9X, GSK3B, HELZ, ERRFI1, KMT2E, PGK1, PRRC2C,
SEMA4B, RNMT, MYH9, RNF145, UVRAG, KDM3A, PDE8A, EIF1, HILPDA, RAB7A, PPP6R3, ABTB2, VOPP1, MT2A, DSCAM, DYRK1A, SEC61G, ROBO1, ARIH1, MATR3, MXI1, TSC22D2, DDIT4, NPTN, HIVEP2,
SMG1, ZNF292, KCMF1, WDR45B, CSNK1A1, UBE2D3, RBM39, PPP1R15A, NUP58, ANKRD37, TPD52, PUM2, AGO2, RPS12, UBA6, PCBP2, SMAD3, ARGLU1, TMEM165, RPL35A, EEF2, ANKRD10, HBP1, DTNA, GLS2,
HSPA5, SMURF1, ATF4, HOOK2, ATP13A3, KDM6A, NFKB1, KANSL1, RLF, PTPRJ, CDKN2A, ANXA2, LRCH3, FTL, MYOF, SRRM2, ARID4B, CCNL1, NGLY1, RPS8, B2M, BHLHE40, RPL37A, JMJD1C, CYLD

Decreased expression (100):
EGFR, GAPDH, TXNRD1, GPRC5A, ASPH, THSD4, PHLDA1, SCEL, TMTC2, PATJ, CAV1, ACTG1, AGAP1, MAML3, SLC38A2, CEACAM5, CEACAM6, DOCK5, OSMR, PCLO, LRBA, PTPRM, EFNA5, SHANK2, AKR1C1,
PHLDB2, FOXP1, MGST1, LPP, SCD, SRGAP1, ZBTB20, EIF4G3, LMO7, CUX1, MGAT4C, RABGAP1L, SLC7A11, EGR1, TBC1D8, SMYD3, GCLC, FER, TNS3, CCND1, EHBP1, LGALS12, TBC1D5, CMIP, TRAPPC9,
UGGT2, RIN2, RAB27B, LRP12, NDRG1, ACSL3, ZNF609, POTEF, TAS2R14, PDE4D, MBNL2, ASAP1, SUMF1, PKM, ZMYND8, ARHGAP32, MBD5, EXOC4, CAV2, S100A10, KRT7, UGDH, CDC42BPA, DOCK9, AKAP13,
HECTD1, RAPGEF2, EXOC6B, STAU2, EXT1, IMMP2L, KRT8, RAD51B, PPP3CA, NHS, SIPA1L1, TAOK3, HMGA1, SH3D19, KLF3, BPTF, PARP14, PRH1, HERC4, DSG2, ABCC3, IGFBP5, SPTSSA, PRKCA, CYP24A1
